Organism: Homo sapiens
Source: CM4AI KOLF21J CRISPRi Gene Perturbation Atlas, Harmonizome

Up-regulated genes (207):
ABHD4, AHSG, AICDA, AKIRIN2, ALDH3B2, ANGPTL5, APOA5, ARX, ASIC3, ASIC4, AWAT1, B3GALT2, BFSP2, BTBD16, BTNL3, C10orf90, C1orf35, C3orf18, C4BPB, CACNG3, CARNS1, CASP4, CCDC17, CCDC73, CCDC87,
CCER2, CD160, CD22, CDH17, CDKN2AIP, CEACAM8, CFI, CH25H, CHD4, CIMAP1B, CIMIP7, CLCNKB, CLDN14, COL6A6, CPVL, CSAD, CTXND1, CWC15, CX3CR1, CYP46A1, DAO, DCPS, DERPC, DLX4, DPEP2,
DRD5, DUSP13B, EBLN1, EGF, EIF2S2, EME2, ENKD1, EPCIP, EPHA10, EPO, ESAM, FAM180A, FAM222A, FAM9B, FASTKD5, FCN1, FRMD7, FXYD3, G0S2, GALP, GARIN1A, GCSAM, GJB1, GLT1D1, GOLGA3,
GORASP2, GP1BB, GPR179, GPR75, GPR83, GPX2, GRIN3B, GRP, GTF3C1, HBE1, HBG2, HCRTR1, HGD, HIP1R, HKDC1, IDUA, IGF2, IL18, IL5RA, INO80C, ISL2, ISX, ITGA10, KCNE2, KCNK4,
KLK7, KLRK1, KRT80, KRT81, KYAT3, LCMT2, LPA, LPO, LRRC3, LY6L, LYZL6, MAG, MAMDC4, MAMSTR, MEIOSIN, MFNG, MGST1, MILR1, MMP12, MMP20, MMP3, MRLN, MS4A3, MS4A6E, MSANTD1,
MUL1, MYH1, MYO1G, NACA2, NANOS2, NFE2, NHLRC4, NPIPB7, NR2F1, NT5C1B, NUTM2A, OR1C1, OXER1, P2RY2, PCDHGB5, PDS5B, PECAM1, PHYHD1, PLAAT5, POLH, POLR3GL, PON1, POU2AF1, PRDM12, PRIMA1,
PTH, PTPN6, PXT1, RAB24, RAB44, RBM3, REELD1, RFPL2, RHOG, RIMBP3C, RNF224, RPRD2, RPS26, RSPH1, SBK3, SDC2, SDF2, SDR16C5, SDR9C7, SIDT1, SIN3A, SLC25A3, SLC38A11, SLC46A1, SMYD1,
SP6, SPAAR, SPATA45, SPINK13, SPINK6, STEAP4, SUSD3, SYNGR4, TCN1, TDRD6, TEAD3, TEKT2, TEX13C, TEX38, TINAGL1, TNFSF13, TRIM55, TRPM5, TSGA13, TUSC3, UCN2, UNG, VEGFD, VSIG10L2, WDR81,
WEE2, XPR1, ZAN, ZBED8, ZC3H11C, ZNF703, ZNF831

Silenced gene: ZCCHC4
